Genes Up-Regulated In Frontal Cortex Of Alzheimer Disease Patients PMID17052803
Mus musculus, Enrichr library HDSigDB Mouse 2021

Study: PMID:17052803
Set type: gene signatures collected for Huntington's disease research
Resource: https://www.hdinhd.org/

Genes (141):
- Actl6a (actin-like 6A)
- Actn4 (actinin alpha 4)
- Adam28 (a disintegrin and metallopeptidase domain 28)
- Adipor2 (adiponectin receptor 2)
- Adora3 (adenosine A3 receptor)
- Aif1 (allograft inflammatory factor 1)
- Alox5ap (arachidonate 5-lipoxygenase activating protein)
- Angpt2 (angiopoietin 2)
- Apoc2l (apolipoprotein C2 like)
- Apoc4 (apolipoprotein C-IV)
- Arhgap29 (Rho GTPase activating protein 29)
- Axl (AXL receptor tyrosine kinase)
- Baz1a (bromodomain adjacent to zinc finger domain 1A)
- Bmp2k (BMP2 inducible kinase)
- Btg1 (BTG anti-proliferation factor 1)
- Capn2 (calpain 2)
- Casc3 (exon junction complex subunit)
- Casp4 (caspase 4, apoptosis-related cysteine peptidase)
- Ccl2 (C-C motif chemokine ligand 2)
- Cd14 (CD14 antigen)
- Cd302 (CD302 antigen)
- Cd37 (CD37 antigen)
- Cd68 (CD68 antigen)
- Cd74 (CD74 antigen (invariant polypeptide of major histocompatibility complex, class II antigen-associated))
- Cdk2ap1rt (cyclin dependent kinase 2 associated protein 1 retrotransposed)
- Cebpd (CCAAT/enhancer binding protein delta)
- Cldn5 (claudin 5)
- Clic1 (chloride intracellular channel 1)
- Cryaa (crystallin, alpha A)
- Cryab (crystallin, alpha B)
- Csk (c-src tyrosine kinase)
- Csrp1 (cysteine and glycine-rich protein 1)
- Ctsh (cathepsin H)
- Ctss (cathepsin S)
- Cx3cr1 (C-X3-C motif chemokine receptor 1)
- Cyfip1 (cytoplasmic FMR1 interacting protein 1)
- Ddx39a (DEAD box helicase 39a)
- Depp1 (DEPP1 autophagy regulator)
- Dok1 (docking protein 1)
- Efhd1 (EF hand domain containing 1)
- Fam107a (family with sequence similarity 107, member A)
- Fcgbpl1 (Fc fragment of IgG binding protein like 1)
- Foxn3 (forkhead box N3)
- Gem (GTP binding protein overexpressed in skeletal muscle)
- Gng11 (guanine nucleotide binding protein (G protein), gamma 11)
- Gprc5b (G protein-coupled receptor, family C, group 5, member B)
- Grap2 (GRB2-related adaptor protein 2)
- H2aj (H2J.A histone)
- H2bc12 (H2B clustered histone 12)
- H2bc14 (H2B clustered histone 14)
- H2bc15 (H2B clustered histone 15)
- H2bc18 (H2B clustered histone 18)
- H2bc21 (H2B clustered histone 21)
- H2bc6 (H2B clustered histone 6)
- Hck (Hck proto-oncogene, Src family tyrosine kinase)
- Hexim1 (hexamethylene bis-acetamide inducible 1)
- Hspa2 (heat shock protein family A (Hsp70) member 2)
- Icam2 (intercellular adhesion molecule 2)
- Ifi30 (interferon gamma inducible protein 30)
- Ifitm1 (interferon induced transmembrane protein 1)
- Ifitm2 (interferon induced transmembrane protein 2)
- Il10rb (interleukin 10 receptor, beta)
- Il15ra (interleukin 15 receptor, alpha chain)
- Il1r1 (interleukin 1 receptor, type I)
- Inpp5d (inositol polyphosphate-5-phosphatase D)
- Iqgap1 (IQ motif containing GTPase activating protein 1)
- Itgb2l (integrin beta 2-like)
- Itpkb (inositol 1,4,5-trisphosphate 3-kinase B)
- Itprid2 (ITPR interacting domain containing 2)
- Kank1 (KN motif and ankyrin repeat domains 1)
- Klc1 (kinesin light chain 1)
- Lamp2 (lysosomal-associated membrane protein 2)
- Laptm5 (lysosomal-associated protein transmembrane 5)
- Lcp1 (lymphocyte cytosolic protein 1)
- Lgals3 (lectin, galactose binding, soluble 3)
- Lhfpl2 (lipoma HMGIC fusion partner-like 2)
- Lpcat3 (lysophosphatidylcholine acyltransferase 3)
- Ly75 (lymphocyte antigen 75)
- Ly96 (lymphocyte antigen 96)
- Lyn (Lyn proto-oncogene, Src family tyrosine kinase)
- Map4k2 (mitogen-activated protein kinase kinase kinase kinase 2)
- Mapkapk2 (MAP kinase-activated protein kinase 2)
- Mbd2 (methyl-CpG binding domain protein 2)
- Mcm7 (minichromosome maintenance complex component 7)
- Mob1a (MOB kinase activator 1A)
- Mxi1 (MAX interactor 1, dimerization protein)
- Myh9 (myosin, heavy polypeptide 9, non-muscle)
- Nfkbia (nuclear factor of kappa light polypeptide gene enhancer in B cells inhibitor, alpha)
- Nqo1 (NAD(P)H dehydrogenase, quinone 1)
- Olr1 (oxidized low density lipoprotein (lectin-like) receptor 1)
- Pabpc1 (poly(A) binding protein, cytoplasmic 1)
- Padi2 (peptidyl arginine deiminase, type II)
- Pan2 (PAN2 poly(A) specific ribonuclease subunit)
- Pck1 (phosphoenolpyruvate carboxykinase 1, cytosolic)
- Pde4dip (phosphodiesterase 4D interacting protein (myomegalin))
- Pdgfrb (platelet derived growth factor receptor, beta polypeptide)
- Pecam1 (platelet/endothelial cell adhesion molecule 1)
- Pik3r2 (phosphoinositide-3-kinase regulatory subunit 2)
- Plod2 (procollagen lysine, 2-oxoglutarate 5-dioxygenase 2)
- Plpp1 (phospholipid phosphatase 1)
- Podxl (podocalyxin-like)
- Ppbp (pro-platelet basic protein)
- Prcp (prolylcarboxypeptidase (angiotensinase C))
- Prpf40a (pre-mRNA processing factor 40A)
- Psmb8 (proteasome (prosome, macropain) subunit, beta type 8 (large multifunctional peptidase 7))
- Ptma (prothymosin alpha)
- Ptprc (protein tyrosine phosphatase receptor type C)
- Pxdc1 (PX domain containing 1)
- Rab13 (RAB13, member RAS oncogene family)
- Ramp1 (receptor (calcitonin) activity modifying protein 1)
- Rap1a (Rap1a member of RAS oncogene family)
- Rbm6 (RNA binding motif protein 6)
- Rgs1 (regulator of G-protein signaling 1)
- Rgs19 (regulator of G-protein signaling 19)
- Rhoq (ras homolog family member Q)
- Rp2 (retinitis pigmentosa 2 homolog)
- Rras (RAS oncogene related)
- Slc16a3 (solute carrier family 16 (monocarboxylic acid transporters), member 3)
- Slc25a24 (solute carrier family 25 (mitochondrial carrier, phosphate carrier), member 24)
- Slc6a12 (solute carrier family 6 (neurotransmitter transporter, betaine/GABA), member 12)
- Slco2b1 (solute carrier organic anion transporter family, member 2b1)
- Smtn (smoothelin)
- Socs6 (suppressor of cytokine signaling 6)
- Sox2 (SRY (sex determining region Y)-box 2)
- Spp1 (secreted phosphoprotein 1)
- Srgn (serglycin)
- Synm (synemin, intermediate filament protein)
- Tgfb1 (transforming growth factor, beta 1)
- Tgfbr2 (transforming growth factor, beta receptor II)
- Tial1 (Tia1 cytotoxic granule-associated RNA binding protein-like 1)
- Tlr2 (toll-like receptor 2)
- Tm4sf1 (transmembrane 4 superfamily member 1)
- Tspo (translocator protein)
- Tyrobp (TYRO protein tyrosine kinase binding protein)
- U2af1 (U2 small nuclear ribonucleoprotein auxiliary factor (U2AF) 1)
- Vezf1 (vascular endothelial zinc finger 1)
- Ybx1 (Y box protein 1)
- Ybx3 (Y box protein 3)
- Zbtb20 (zinc finger and BTB domain containing 20)
- Zcchc24 (zinc finger, CCHC domain containing 24)
- Zfp36l2 (zinc finger protein 36, C3H type-like 2)
